# BBS4

Organism: Homo sapiens
Source: CM4AI KOLF21J CRISPRi Gene Perturbation Atlas, Harmonizome

Up-regulated genes (274):
NOS2, SKIL, MLH1, OXGR1, OR51M1, PTGDS, TTC36, NPIPA5, MYADML2, RANBP3, GLB1L2, GDF7, NAA11, PI16, KCNK3, TMEM176B, SGCG, TPBGL, ATP6V0D2, ADAM18, LBP, HOGA1, ZC3HAV1L, FMOD, TMEM82,
SLAMF1, SLITRK1, CYP2A6, REC114, BUD31, VSIR, ZNF860, GARIN1A, DERA, FAM131C, HRH1, APOL6, SVOP, DKKL1, AGBL1, OTULINL, ALDH3B1, FETUB, ERN2, CASR, RNF133, ALG10B, BATF2, RNF148, NIPBL,
DNAH8, MYO1H, PLPPR4, ZNF268, LGALS14, C8orf48, NPPA, RXFP1, COLEC10, PPEF1, ZAR1L, ZFAND1, SDR9C7, TRPM8, ZSCAN26, TACSTD2, NDUFAF8, PAPOLB, CHMP1B, GNAT3, ICAM2, TPM4, CD163, PTPN22, RAMP3,
CYP3A43, RASGRP1, PLXNB2, SACK1A, ZBTB42, CFAP107, MARCHF10, EFR3A, UGT1A8, TRIM49, CCDC83, ANKRD61, SLC12A3, GLRA3, RGPD1, HPGD, SCRT1, HTR2A, LRRC73, MARCOL, ITGB7, ERFE, PCDHGA7, ASB17, FZD4,
SFXN3, TUBA3D, DLL4, ZMYND10, SIM1, SOX1, SEMA4G, TRPM1, UTP14A, SERTM1, RLF, PCDH17, GML, TSGA10IP, PADI2, LRRC19, SLC6A17, APOBEC2, DSG2, BBS1, CDSN, ZNF821, CCR3, HSPA1L, SLC22A9,
LORICRIN, BHLHA9, WNT16, SPMIP3, PROZ, TEX53, C8orf89, SPMIP9, SHD, GRM2, FAM151A, TEX12, C6, RSPH6A, SERF1A, ST6GALNAC2, ABCA12, FGF18, GDPD3, DNAH12, TTC29, TAS2R13, B4GALNT2, LTC4S, TEPSIN,
CHCT1, PCDHGB3, RDH16, PLB1, P2RY2, TAF7L, C1orf105, KCNK7, MYOF, COPZ1, FPR1, SYCP1, TMEM191C, NPIPB8, UGT2B4, ABCC11, SYCP3, PAX5, NRK, CRX, FABP1, FGFBP1, ABCC3, ROM1, CATSPER4,
ZDHHC1, CLDN22, SULT1A3, NFE2, FAM181A, GREM1, OR1F1, MAF1, SVEP1, ARGFX, PGLYRP1, ST8SIA4, LCN10, LMO1, AKAP14, PCDHAC2, OR56A4, OR10A5, FILIP1, CHST12, CLCN1, CRHR1, FNDC3A, CCND1, SLCO1B1,
SPTAN1, IL17B, HSF5, CCL5, EGLN1, ABLIM3, CPLX1, CDH18, XCL2, CREBBP, C1orf202, ADRB2, TMEM190, PLPP4, SQOR, RAPSN, MAMSTR, SDS, ADM5, USP33, SLC39A5, GPR35, MUC4, KLHL35, GPR176,
CTSL, NFATC4, DENND5B, KCNN4, KAZN, ZIC4, SULT1A2, OR6F1, CLEC14A, TSGA13, SMIM35, SH2D6, KCNJ13, TEKT5, YY2, ZNF70, TNNI1, RASGRP2, CDKN2B, SST, NPR3, ARSF, JCHAIN, UBIAD1, FGF3,
CA4, LRRC26, SOX30, CTXN2, CLIC5, GPATCH11, PLA2G4B, HRH4, KHDC3L, KCNJ9, CCR6, SHISA7, EVA1C, PRB3, CHST5, B4GALNT1, OPALIN, ZDHHC15, SCN3B, CFAP74, IMMP2L, MEGF11, TF, SMIM31
